# 5252917

Organism: Homo sapiens
Source: DSigDB
Evidence: expression signature from Connectivity Map microarrays

Up in MCF7 cells (2):
CYP1A1, CYP1B1
